Organism: Homo sapiens
Source: Harmonizome dataset CMAP Signatures of Differentially Expressed Genes for Small Molecules
Set type: small molecule perturbation
Association: gene-small molecule associations by differential expression of gene following small molecule perturbation
Measurement: gene expression by microarray

Increased expression (99):
NCAM1, TAFAZZIN, INTS15, NAALAD2, LAX1, OBSL1, RBBP4, PRAMEF12, FABP7, ALDH1A2, LTB4R, VWA5A, DIO2, ZNF639, MYO15A, RUNX1, ZNF440, EVA1B, FAM153A, EPOR, PFKFB2, DPF1, GAS1, RGS12, FZD5,
SERPINI1, PLSCR2, CCDC28B, LINC00652, CHN2, ZMIZ2, APBA1, CXCL8, GRB10, EPHB2, LAMA4, COL14A1, LMTK1, KSR1, CXCR2, SOX10, BMP6, SIRT4, RAB11B, SLC11A1, CYP2C9, CA4, ANK1, PTGDS, PBX2,
VHL, CACTIN, PPP2CB, SNTB1, LARP6, PNPLA3, PRR4, SNRPN, TBX5, ZNF177, VGF, MAPK7, FAM13C, CTIF, SPN, RBFOX1, MTCP1, SGCD, UPF3A, RAC2, TRAF3IP3, UCN, POLL, GSTP1, LRRTM4,
KLHL25, ADRA1D, ZNF345, ADCY2, EFNB3, CUL7, PCDH12, KHDRBS2, OGFR, SPOCK2, KLHL35, LLGL1, GRIP2, CCL22, KPLCE, OR1F2P, DAB2, KRT17, RHBG, CD72, FAM163A, MGAT3, TCP11, OR52A1

Decreased expression (99):
CA5BP1, GFI1, RNF122, APOLD1, SLC68A1, NPTX1, PAQR4, AMT, S100A2, TMEM53, H3C6, ZNF136, PREX2, SPAG4, AXIN1, RCBTB2, TMEM45A, MYO1F, KIAA0319L, RNF121, PRSS16, OR1G1, MUL1, SEMA4A, PCDHA6,
RUNDC3B, SLC16A10, GPR19, OR1D2, GPR27, LINC03124, APBB3, SLC12A5, CLGN, ASB7, MCRS1, NEK11, CLCN6, SH2D4A, LRCH1, ZNF484, STAG3L4, MSI1, ZNF573, TBX19, UPK3B, S100A7, THNSL1, PIM2, ZNF227,
PDPR, LRCH3, MPP3, ATAT1, NKX3-2, KCTD20, EFNA3, GNG3, DSPP, DOCK4, CLBA1, TBC1D17, S100A6, SLC12A8, LSM14B, TSGA10, CHAC1, LZTS3, MTA2, AFAP1, H4C5, CHRM3, CTAGE9, ECHDC3, RAB30,
FRMD1, NBEAL2, C8ORF60, GPR3, INCENP, AFF4, HDAC5, CLASP1, PER3, FGD1, CCDC71, ZW10, MAST3, INPP1, CD34, KCNF1, PRB3, RPL10L, INO80D, PLPPR1, ZNF767P, CCDC88C, OXCT2, TMEM242

Gene set: alfuzosin-5605
